Genes Up-Regulated In Corpus Callosum Of BN Vs BACHD Mice PMID31015293
Mus musculus, Enrichr library HDSigDB Mouse 2021

Study: PMID:31015293
Set type: gene signatures collected for Huntington's disease research
Resource: https://www.hdinhd.org/

Genes (101):
- Ncoa6 (nuclear receptor coactivator 6)
- Mal (myelin and lymphocyte protein, T cell differentiation protein)
- Paics (phosphoribosylaminoimidazole carboxylase, phosphoribosylaminoribosylaminoimidazole, succinocarboxamide synthetase)
- Calb2 (calbindin 2)
- Tmeff2 (transmembrane protein with EGF-like and two follistatin-like domains 2)
- Mtus1 (mitochondrial tumor suppressor 1)
- Imp3 (IMP3, U3 small nucleolar ribonucleoprotein)
- Cdc37l1 (cell division cycle 37-like 1)
- Nelfe (negative elongation factor complex member E, Rdbp)
- Tmem278 (transmembrane protein 278)
- Trim36 (tripartite motif-containing 36)
- Slc12a2 (solute carrier family 12, member 2)
- Rnf13 (ring finger protein 13)
- Sema4d (sema domain, immunoglobulin domain (Ig), transmembrane domain (TM) and short cytoplasmic domain, (semaphorin) 4D)
- Gab1 (growth factor receptor bound protein 2-associated protein 1)
- Rcbtb1 (regulator of chromosome condensation (RCC1) and BTB (POZ) domain containing protein 1)
- Ypel2 (yippee like 2)
- Mtmr2 (myotubularin related protein 2)
- Enpp4 (ectonucleotide pyrophosphatase/phosphodiesterase 4)
- Strn (striatin, calmodulin binding protein)
- Fpgt (fucose-1-phosphate guanylyltransferase)
- Uhmk1 (U2AF homology motif (UHM) kinase 1)
- Mllt10 (myeloid/lymphoid or mixed-lineage leukemia; translocated to, 10)
- Cep97 (centrosomal protein 97)
- Dlk1 (delta like non-canonical Notch ligand 1)
- Cnksr3 (Cnksr family member 3)
- Cnot6 (CCR4-NOT transcription complex, subunit 6)
- Plekha1 (pleckstrin homology domain containing A1)
- Wdpcp (WD repeat containing planar cell polarity effector)
- Kmt5a (lysine methyltransferase 5A)
- Mamdc2 (MAM domain containing 2)
- Nom1 (nucleolar protein with MIF4G domain 1)
- Ccp110 (centriolar coiled coil protein 110)
- Cpox (coproporphyrinogen oxidase)
- Slc44a1 (solute carrier family 44, member 1)
- Adipor2 (adiponectin receptor 2)
- Dact1 (dishevelled-binding antagonist of beta-catenin 1)
- Cav1 (caveolin 1, caveolae protein)
- Nipa1 (non imprinted in Prader-Willi/Angelman syndrome 1 homolog (human))
- Gnai1 (G protein subunit alpha i1)
- Cfl2 (cofilin 2, muscle)
- Tgfa (transforming growth factor alpha)
- Insm1 (insulinoma-associated 1)
- Fzd7 (frizzled class receptor 7)
- Clic4 (chloride intracellular channel 4)
- Ermn (ermin, ERM-like protein)
- Ufm1 (ubiquitin-fold modifier 1)
- Trim59 (tripartite motif-containing 59)
- Sccpdh (saccharopine dehydrogenase (putative))
- Ppp1r15b (protein phosphatase 1, regulatory subunit 15B)
- Lamp2 (lysosomal-associated membrane protein 2)
- Ptp4a1 (protein tyrosine phosphatase 4a1)
- Eomes (eomesodermin)
- Mobp (myelin-associated oligodendrocytic basic protein)
- Trim13 (tripartite motif-containing 13)
- Nudt4 (nudix hydrolase 4)
- Vps4b (vacuolar protein sorting 4B)
- Secisbp2l (SECIS binding protein 2-like)
- Gjc3 (gap junction protein, gamma 3)
- Vangl1 (VANGL planar cell polarity 1)
- Chst3 (carbohydrate sulfotransferase 3)
- Papss1 (3'-phosphoadenosine 5'-phosphosulfate synthase 1)
- Bcar3 (breast cancer anti-estrogen resistance 3)
- Tmed2 (transmembrane p24 trafficking protein 2)
- Tut4 (terminal uridylyl transferase 4)
- Rbpj (recombination signal binding protein for immunoglobulin kappa J region)
- Mettl16 (methyltransferase 16, N6-methyladenosine)
- Picalm (phosphatidylinositol binding clathrin assembly protein)
- Edil3 (EGF-like repeats and discoidin I-like domains 3)
- Plp1 (proteolipid protein (myelin) 1)
- Lima1 (LIM domain and actin binding 1)
- Clk4 (CDC like kinase 4)
- Fip1l1 (factor interacting with PAPOLA and CPSF1)
- Lrp6 (low density lipoprotein receptor-related protein 6)
- Pign (phosphatidylinositol glycan anchor biosynthesis, class N)
- Arrdc3 (arrestin domain containing 3)
- Prom1 (prominin 1)
- Jam3 (junction adhesion molecule 3)
- Zic4 (zinc finger protein of the cerebellum 4)
- Psat1 (phosphoserine aminotransferase 1)
- Degs1l (delta 4-desaturase, sphingolipid 1 like)
- Anp32e (acidic nuclear phosphoprotein 32 family member E)
- Cfap44 (cilia and flagella associated protein 44)
- Stxbp3 (syntaxin binding protein 3)
- Prps2 (phosphoribosyl pyrophosphate synthetase 2)
- Snx33 (sorting nexin 33)
- Kat2b (K(lysine) acetyltransferase 2B)
- Piga (phosphatidylinositol glycan anchor biosynthesis, class A)
- Nvl (nuclear VCP-like)
- Tmcc3 (transmembrane and coiled coil domains 3)
- Daam1 (dishevelled associated activator of morphogenesis 1)
- Emilin2 (elastin microfibril interfacer 2)
- Endod1 (endonuclease domain containing 1)
- Mns1 (meiosis-specific nuclear structural protein 1)
- Rdx (radixin)
- Tspan2 (tetraspanin 2)
- Gnai3 (G protein subunit alpha i3)
- Aspa (aspartoacylase)
- Cdh19 (cadherin 19, type 2)
- Anln (anillin, actin binding protein)
- Golga7 (golgin A7)
